Gene list: GABARAPL2
Species: Homo sapiens
Database: Harmonizome dataset CM4AI KOLF21J CRISPRi Gene Perturbation Atlas
Description: GABA(A) receptor-associated protein-like 2.  (NCBI Entrez Gene Database, 11345)
Set type: gene perturbation
Association: gene-gene perturbation associations by differential expression of gene A following perturbation of gene B
Measurement: gene expression by RNA-seq

Increased expression (241):
RS1, COLEC10, SDR9C7, RSPH6A, TMEM176A, PCDHB6, FOXA2, TMEM151A, CNTNAP4, NCF1, SYNPO2L, NPAP1, SPOCK2, INHBC, PVRIG, FRMD7, FPR2, RAET1G, USH1G, SLC22A16, SLCO1B3, SIX2, LAPTM5, CST11, RASSF10,
STRIP2, CXorf65, TDRD1, OR1L6, KCNE1, TTLL8, C8orf74, LRRC61, LGALS2, VCX, PTCHD4, TDO2, C1orf141, NOTUM, TNFAIP3, GSTM5, PERM1, FOXR1, KCNJ9, PAX7, APOA2, GDNF, TUBB1, NUGGC, HCRTR2,
NWD1, LIPC, THSD8, MLN, SMLR1, SLC2A5, RSPH4A, PAPOLB, ASB4, BDKRB1, C10orf53, OR52E4, SPATA22, PAN3, OR2T8, MYH6, REELD1, IHO1, CFAP206, CCDC190, MSANTD5, TMEM271, DERPC, STING1, ROPN1B,
LTB4R2, DYNLRB2, BEST1, GDF6, TRIM63, TEX101, TFPI, RPS15, MTNR1B, CIMIP2C, PCDHA7, PCDHA2, FOXD1, PPP2R5C, TNFRSF14, CXCL16, ZIC4, PLEK2, UTS2, SBSN, MS4A13, ATP2B3, GSC, PRR4, APOBEC1,
RNF113B, TPTE, ACTL8, WFDC1, DUOX2, COL17A1, SERPIND1, KLK11, DMTN, FBXO47, FZD1, MC5R, C5AR2, ZC3H11D, UTS2R, OCM, LY96, FUT5, SLC17A8, FGF18, DES, TEKT5, OAZ3, HAVCR1, CDHR5,
TPSB2, KXD1, PKHD1L1, ARR3, OTC, CDH10, RFPL1, FAM209B, APBB1IP, MUC13, TMEM132D, VWA7, GLYATL3, IDI2, FGF17, TMEM52B, FKBP1C, PITX3, CNGB1, CD3D, MB, GALNTL5, FAM81B, CFB, RNASE6,
CFI, ERAP2, LEP, CRTAM, BCL2A1, SLC10A5, CXorf58, ASCL5, ZEB2, FGF16, CD28, CLEC1A, ANKRD2, BIN2, CCDC166, TGM1, SDSL, CHIA, RBBP8NL, MMP19, OR13G1, NKX6-1, KCNK15, MEIS1, CCNA1,
RPL8, BNIPL, PAQR6, TTC39B, GCC1, C8orf33, AHR, MRPL20, RPS28, RAB5C, EPM2AIP1, SLC3A2, CMKLR1, RUMY1, TMBIM1, LRRC69, ANXA11, SFR1, LRP8, LRIF1, TFB1M, HTR2B, BCAS2, MYO5A, APOLD1,
SRRM4, LSR, ZNF236, PLXNA2, TMPRSS11A, TTLL13, CACTIN, SGMS2, GPR158, WDR18, NSUN7, CENPQ, CEP76, NPIPB4, SNX10, RC3H1, ZNF493, HYKK, MVP, NDUFA5, MAPK7, ZNF83, KDM8, ATP13A2, RNF220,
SHFL, L3HYPDH, CD99L2, WDTC1, EPS15, TGFB1I1, GPATCH1, ZNF608, GARRE1, FAM135A, WBP11, ANAPC4, MON1A, SIRAL1, FREM3, PSMD7

Decreased expression (100):
- GARIN2 (golgi associated RAB2 interactor family member 2)
- FUT4 (fucosyltransferase 4)
- NPY (neuropeptide Y)
- TBCCD1 (TBCC domain containing 1)
- ARHGEF15 (Rho guanine nucleotide exchange factor 15)
- FBLN7 (fibulin 7)
- ZNF233 (zinc finger protein 233)
- DGAT2L6 (diacylglycerol O-acyltransferase 2 like 6)
- ZNF287 (zinc finger protein 287)
- VILL (villin like)
- RAG1 (recombination activating 1)
- PLPP7 (phospholipid phosphatase 7 (inactive))
- WDR11 (WD repeat domain 11)
- ARHGDIG (Rho GDP dissociation inhibitor gamma)
- ACOX2 (acyl-CoA oxidase 2)
- MST1 (macrophage stimulating 1)
- TRAM1L1 (translocation associated membrane protein 1 like 1)
- APOA1 (apolipoprotein A1)
- VEGFD (vascular endothelial growth factor D)
- HES2 (hes family bHLH transcription factor 2)
- OVCH1 (ovochymase 1)
- B3GNT9 (UDP-GlcNAc:betaGal beta-1,3-N-acetylglucosaminyltransferase 9)
- UBE2U (ubiquitin conjugating enzyme E2 U)
- C15orf62 (chromosome 15 open reading frame 62)
- TMEM238L (transmembrane protein 238 like)
- IRF8 (interferon regulatory factor 8)
- VSTM2L (V-set and transmembrane domain containing 2 like)
- HORMAD2 (HORMA domain containing 2)
- UPK3B (uroplakin 3B)
- POF1B (POF1B actin binding protein)
- SLC17A3 (solute carrier family 17 member 3)
- ATP10B (ATPase phospholipid transporting 10B (putative))
- SAMD5 (sterile alpha motif domain containing 5)
- SIDT1 (SID1 transmembrane family member 1)
- SOSTDC1 (sclerostin domain containing 1)
- CFAP47 (cilia and flagella associated protein 47)
- UFSP1 (UFM1 specific peptidase 1)
- KLHL6 (kelch like family member 6)
- PFN4 (profilin family member 4)
- NYX (nyctalopin)
- TP63 (tumor protein p63)
- ADAP1 (ArfGAP with dual PH domains 1)
- ZNF841 (zinc finger protein 841)
- DCAF17 (DDB1 and CUL4 associated factor 17)
- PRKAR2B (protein kinase cAMP-dependent type II regulatory subunit beta)
- CDC23 (cell division cycle 23)
- ADAMTS9 (ADAM metallopeptidase with thrombospondin type 1 motif 9)
- PLA2G2A (phospholipase A2 group IIA)
- OXCT2 (3-oxoacid CoA-transferase 2)
- CACNA1I (calcium voltage-gated channel subunit alpha1 I)
- PRTN3 (proteinase 3)
- NXPH4 (neurexophilin 4)
- CTU2 (cytosolic thiouridylase subunit 2)
- IFITM1 (interferon induced transmembrane protein 1)
- LIPE (lipase E, hormone sensitive type)
- ZBTB46 (zinc finger and BTB domain containing 46)
- COQ4 (coenzyme Q4)
- IP6K1 (inositol hexakisphosphate kinase 1)
- ATXN3 (ataxin 3)
- RFC2 (replication factor C subunit 2)
- LY6G5B (lymphocyte antigen 6 family member G5B)
- DEGS2 (delta 4-desaturase, sphingolipid 2)
- TRIM72 (tripartite motif containing 72)
- F10 (coagulation factor X)
- MUC19 (mucin 19, oligomeric (gene/pseudogene))
- TMEM92 (transmembrane protein 92)
- SALL4 (spalt like transcription factor 4)
- FDXACB1 (ferredoxin-fold anticodon binding domain containing 1)
- STK33 (serine/threonine kinase 33)
- PEX10 (peroxisomal biogenesis factor 10)
- WDR47 (WD repeat domain 47)
- RGS7BP (regulator of G protein signaling 7 binding protein)
- ZBTB24 (zinc finger and BTB domain containing 24)
- RSAD1 (radical S-adenosyl methionine domain containing 1)
- ANKRD10 (ankyrin repeat domain 10)
- RAD9A (RAD9 checkpoint clamp component A)
- RABGGTA (Rab geranylgeranyltransferase subunit alpha)
- LPAR4 (lysophosphatidic acid receptor 4)
- TICAM1 (TIR domain containing adaptor molecule 1)
- C20orf203 (chromosome 20 open reading frame 203)
- RXFP1 (relaxin family peptide receptor 1)
- PARP10 (poly(ADP-ribose) polymerase family member 10)
- GALC (galactosylceramidase)
- RALGPS2 (Ral GEF with PH domain and SH3 binding motif 2)
- PTPRA (protein tyrosine phosphatase receptor type A)
- SYNGAP1 (synaptic Ras GTPase activating protein 1)
- HEY2 (hes related family bHLH transcription factor with YRPW motif 2)
- NT5DC2 (5'-nucleotidase domain containing 2)
- CIPC (CLOCK interacting pacemaker)
- TTK (TTK protein kinase)
- TPD52 (tumor protein D52)
- SLC38A7 (solute carrier family 38 member 7)
- AARS2 (alanyl-tRNA synthetase 2, mitochondrial)
- MN1 (MN1 proto-oncogene, transcriptional regulator)
- ZNF296 (zinc finger protein 296)
- WIPF2 (WAS/WASL interacting protein family member 2)
- ING1 (inhibitor of growth family member 1)
- FAM149B1 (family with sequence similarity 149 member B1)
- DEPDC7 (DEP domain containing 7)
- SART3 (spliceosome associated factor 3, U4/U6 recycling protein)
